Organism: Homo sapiens
Source: Enrichr library RNAseq Automatic GEO Signatures Human
Set type: genes differentially expressed between conditions of a GEO RNA-seq study

Up-regulated or higher (250):
C6orf62, ARRDC4, GLG1, MARCKSL1, LNPK, WDR26, WASHC4, H1-10, TXNIP, ACTG1, FARP2, MT1G, AMFR, WDR47, TENT5C, PDPK1, CEMIP2, H2AX, AACS, GINS4, H2AC6, DGAT1, UBR3, ASAH1, MAPRE2,
MCL1, SYNJ1, ASPM, SPTAN1, MCRIP1, ASAP1, H3-3B, FTL, NCOA3, PHF20L1, RSRP1, CIRBP, CYTH2, ASF1B, POLR2A, UBE2H, ELL2, MKNK2, CDC20, OGA, PPM1L, PCYOX1, GALNT10, CSRNP2, FAM234A,
NEU1, RTN3, SAT1, CBX5, GLCE, CCNE2, EIF1, MAPKBP1, CARHSP1, MADD, ZCCHC24, KNL1, CORO1C, SMTN, PIK3C2A, GPX4, STAT3, SQSTM1, DYNLL2, SATB1, HEXIM1, CTSB, KPNA2, ZNF445, PDLIM7,
SMC4, CMTM6, KANK2, HOXA9, MVP, BRD2, PSIP1, TM7SF2, ABHD3, ATG2A, LRCH4, MAP2K1, PSEN1, EIF4EBP2, UNC119, STK38L, NUSAP1, CNNM4, QSOX1, GSK3B, HMGB2, H1-2, KIDINS220, H2BC12, RAD54B,
MYO9B, KDM3A, CFD, FLNA, HLA-E, RAB11FIP1, TACC1, KCNC3, ADCK5, EXO1, CALM1, IDS, MAP1A, DCP2, MT2A, MAP1LC3B, OSBPL8, TGFB1, SARAF, CDCA2, TMEM50B, TK1, BRD8, TUBB4B, CLSPN,
SNX29, SDCBP, NFYA, KIF5B, HYCC1, MPHOSPH9, MT1X, ABHD11, JAK1, HECTD4, CEP55, EEF2, NCOA1, CCNG1, MICALL2, NPC1, PABPC1, HACD2, PLXNA3, SIRT1, KDM4B, ZBTB11, HELZ2, PLD3, PRKACA,
ZER1, PYGB, NABP1, NCAPH, MAPK8IP3, ADD3, CTNNB1, CTR9, OGDH, POLG, FTH1, MAN1A1, NCAPG, VAMP1, NRIP3, CENPE, TAX1BP3, IRF7, NXF1, RABGAP1, USP11, PTPN1, ANXA5, CCND3, RRM2,
MAN2A1, STRIP2, EPHX1, AKAP8L, NEK9, TXNRD1, GBF1, CPEB4, RANBP9, EML4, BCLAF1, CGGBP1, ASMTL, SPAG9, DCXR, ARL6IP1, TRAPPC14, TAF9, FAM91A1, ATAD2, DOP1B, CCNF, ZSWIM8, CKAP2, XPR1,
ATP2B1, SERTAD1, NDST2, IQGAP1, POR, ILRUN, TRIM36, TWSG1, FGFR1, JPT1, STK40, LUZP1, MED13, HAUS3, ZYG11B, FRYL, STAT2, RB1CC1, SESN3, KLHL24, PNPLA2, TLN2, CPNE1, MAN2B2, PGD,
AQP3, ATP6V1B2, DNM2, STK3, HIF1AN, APLP2, ANKRD13A, BNIP3L, RIC1, VCL, APOLD1, SMIM14, GLS, ACADSB, SIRT2, TCF25, FAM53C, POLE, SCYL2, GTF3C1, ACAP2, CHCHD7, MT1E, ESCO2, ATP11B

Down-regulated or lower (250):
ABCB10 ACSL5 ADCY3 ADCY7 ADD2 ADGRA2 AFF3 AGPAT3 AGRN AHRR AK2 ALG3 AMPD2 ANKLE1 ANKRD27 APEX1 ARHGAP45 ARHGEF1 ARHGEF6 ARRB1 ATAD3A ATIC B3GNT7 B4GALT2 BCAT1
BCL2 BEX1 CAD CARD9 CCR2 CCT5 CCT6A CD180 CDK4 CDK6 CERKL CHD3 CLEC11A CLPP CLTCL1 CLUH COLGALT1 COMT CPT1A CSPG4 DAZAP1 DDX21 DDX39A DGLUCY DNAAF5
DNAJA1 DOK3 DPH2 EIF5A EMB ENG EXOSC5 FARSA FASN FBXO41 FES FGL2 FKBP4 FMNL1 FRY FUT4 GART GNAQ GPATCH4 GPR160 GRAMD4 GSPT1 GTF2I HAGHL HDGF
HK2 HNRNPA3 HNRNPDL HPS4 HRH2 HSP90B1 HSPA1A HSPA5 HSPA8 HSPA9 HSPD1 HSPE1 HSPH1 IARS1 IFRD2 IGLL1 IL6R INTS3 IPO8 IRAK1 IRF5 IRF8 IRX3 ITGA4 ITGAL
JADE2 KAT2A KCNAB2 KCNN4 KCTD15 KIAA0930 LARP1 LARS1 LAT2 LDHA LGALS9 LPCAT1 LRP3 LRP5 LST1 LYZ LZTS2 MACROH2A1 MARVELD1 MATK MAZ MCRIP2 MED24 MFNG MIEF1
MLC1 MLLT6 MRPL12 MRPL3 MRTO4 MS4A3 MS4A6A MTHFD1 MTHFD1L MTSS2 MYADM MYBBP1A MYC MYO1G NAT10 NAV3 NCR3LG1 NFIC NLN NME4 NOP14 NOP16 NOP2 NREP NRROS
NSMAF NUCLEOLIN NUDT3 P2RY2 P2RY8 PA2G4 PAICS PARVG PDIA6 PECAM1 PES1 PFAS PLAC8 PLCB2 PLD6 PLPPR3 PLXND1 PM20D2 PNPT1 PODXL2 POLR1A PPP1R14B PPP1R27 PREB PRMT5
PRTN3 PSMB8 PTPA PTPN7 PUS7 RAB27A RAD51D RANBP1 RASGRP2 RCSD1 RNF44 RNH1 RPS6KA4 RRS1 RXRA SELPLG SERBP1 SHANK1 SLC17A9 SLC19A1 SLC39A14 SLC43A1 SLC43A3 SLC5A6 SLC75A1
SLC7A1 SPI1 SRGN SRM SSBP4 SSRP1 ST3GAL3 TASL TBL1XR1 TCERG1 TCOF1 TDRD7 TFRC TGIF2 TGM5 THBD TIFAB TLR2 TMC6 TMC8 TMEM109 TMEM94 TNFSF13 TNPO2 TNS3
TOMM40 TOP2B TPM4 TRIM14 TRIM16 TRIP6 TRMT1 TRPM2 TTC27 UNC13D UNC5C UTP20 VAMP8 VARS1 WDR12 WIPF1 XAF1 XPOT XRCC5 YBX3 ZBTB33 ZNF37A ZNF438 ZNF618 ZNF692

Gene set: Click Chemistry Enables Preclinical GSE88750 1
Study: GSE88750
